# CPC004 HCC515 6H-BRD-A68930007 (ouabain)-10.0

Organism: Homo sapiens
Source: Enrichr library LINCS L1000 Chem Pert
Set type: genes differentially expressed after treatment with a drug or compound
Resource: https://clue.io/

Up-regulated or higher (76):
- ABHD2 (abhydrolase domain containing 2, acylglycerol lipase)
- ADRA1A (adrenoceptor alpha 1A)
- AK2 (adenylate kinase 2)
- AMDHD2 (amidohydrolase domain containing 2)
- ANAPC5 (anaphase promoting complex subunit 5)
- ANGPT2 (angiopoietin 2)
- ANXA2P1 (annexin A2 pseudogene 1)
- ANXA2P2 (annexin A2 pseudogene 2)
- APLNR (apelin receptor)
- ARHGAP25 (Rho GTPase activating protein 25)
- ARHGAP33 (Rho GTPase activating protein 33)
- ARHGAP35 (Rho GTPase activating protein 35)
- ARHGEF17 (Rho guanine nucleotide exchange factor 17)
- ARPC4 (actin related protein 2/3 complex subunit 4)
- ATP2A3 (ATPase sarcoplasmic/endoplasmic reticulum Ca2+ transporting 3)
- ATP2B1 (ATPase plasma membrane Ca2+ transporting 1)
- BBS4 (Bardet-Biedl syndrome 4)
- BCLAF1 (BCL2 associated transcription factor 1)
- BRD3OS (BRD3 opposite strand)
- CCND2 (cyclin D2)
- CD44 (CD44 molecule (IN blood group))
- COA1 (cytochrome c oxidase assembly factor 1)
- CSN1S1 (casein alpha s1)
- CUL9 (cullin 9)
- DECR2 (2,4-dienoyl-CoA reductase 2)
- DEXI (Dexi homolog)
- DNPH1 (2'-deoxynucleoside 5'-phosphate N-hydrolase 1)
- ECPAS (Ecm29 proteasome adaptor and scaffold)
- EI24 (EI24 autophagy associated transmembrane protein)
- EN1 (engrailed homeobox 1)
- FBLN2 (fibulin 2)
- GOLGA1 (golgin A1)
- HEMK1 (HemK methyltransferase 1, mitochondrial release factors N(5)-glutamine)
- HFE (homeostatic iron regulator)
- HOMER2 (homer scaffold protein 2)
- KDM4C (lysine demethylase 4C)
- KIAA0319L (KIAA0319 like)
- MARS1 (methionyl-tRNA synthetase 1)
- MTMR7 (myotubularin related protein 7)
- NCR3 (natural cytotoxicity triggering receptor 3)
- NRG1 (neuregulin 1)
- PNP (purine nucleoside phosphorylase)
- POLR1HASP (POLR1H antisense, pseudogene)
- PPP6R1 (protein phosphatase 6 regulatory subunit 1)
- PROM1 (prominin 1)
- PRY (PTPN13 like Y-linked)
- PSMA7 (proteasome 20S subunit alpha 7)
- RAD50 (RAD50 double strand break repair protein)
- S100A13 (S100 calcium binding protein A13)
- SMYD3 (SET and MYND domain containing 3)
- SUB1 (SUB1 regulator of transcription)
- TAF1A (TATA-box binding protein associated factor, RNA polymerase I subunit A)
- TCP10L3 (t-complex 10 like 3 (pseudogene))
- TERF2IP (TERF2 interacting protein)
- TGM2 (transglutaminase 2)
- TMEM156 (transmembrane protein 156)
- TNFRSF25 (TNF receptor superfamily member 25)
- UTP14A (UTP14A small subunit processome component)
- ZNF783 (zinc finger protein 783)
- ZNF787 (zinc finger protein 787)
- ZNF79 (zinc finger protein 79)
- ZNF839 (zinc finger protein 839)
- ZNF84 (zinc finger protein 84)
- ZNF93 (zinc finger protein 93)
- ZNHIT1 (zinc finger HIT-type containing 1)
- ZNHIT2 (zinc finger HIT-type containing 2)
- ZNHIT3 (zinc finger HIT-type containing 3)
- ZNHIT6 (zinc finger HIT-type containing 6)
- ZNRF4 (zinc and ring finger 4)
- ZP2 (zona pellucida glycoprotein 2)
- ZPBP (zona pellucida binding protein)
- ZRSR2 (zinc finger CCCH-type, RNA binding motif and serine/arginine rich 2)
- ZSCAN12 (zinc finger and SCAN domain containing 12)
- ZSCAN16 (zinc finger and SCAN domain containing 16)
- ZYX (zyxin)
- ZZEF1 (zinc finger ZZ-type and EF-hand domain containing 1)

Down-regulated or lower (71):
RAP1GAP KEAP1 SOX11 AKR1C1 EEF1D DSP SCRN1 ELK4 MELK LINC00574 EHD1 EPRS1 COL11A2 GFPT1 RAI14 ADAR CPNE6 NCK1 ZNF821 EIF4EBP1 P4HTM MPC2 ARMH3 HSPH1 TIMM9
APOC1 TANC2 AOX1 COPE CENPC CTSD ALDH6A1 SFRP1 HOXD10 DNM1L NSUN5 FUT9 ARID5B XBP1 DENR PLXNA1 RBKS RPL18 CCNL2 CYP3A43 HFE APOE ABHD6 BSPRY NREP
CHD3 CAST DNMT1 PKLR CD84 BNC2 CBX8 SATB1 EML3 ANKRD2 TALDO1 HUS1 MTHFD2 ARPC2 ARHGAP22 CCP110 SYNRG CERK HUNK CDH3 CXCR4
